Gene set: Top Microglia-Specific Genes In Humans And Mice PMID29892006
Species: Mus musculus
Database: Enrichr library HDSigDB Mouse 2021
Study: PMID:29892006
Set type: gene signatures collected for Huntington's disease research
Resource: https://www.hdinhd.org/

Genes (930):
Abcb4, Abcc3, Abcd1, Abhd15, Abi3, Abl2, Acads, Acod1, Acox3, Actb, Actr2, Adam17, Adam28, Adap2, Adcy7, Adora3, Adrb2, Afp, Aftph, Aif1, Aim2, Akap13, Akna, Akr1a1, Aldh16a1,
Alg8, Alox5, Alox5ap, Alpk2, Anapc15-ps, Ang6, Angptl7, Ankrd22, Ankrd44, Ano7, Aoah, Ap1b1, Apbb1ip, Apoa2, Apobec1, Apobec2, Apobr, Apoc2l, Arap1, Arhgap22, Arhgap25, Arhgap30, Arhgap4, Arhgap9, Arhgdib,
Arid3a, Arid3b, Arl11, Arl5c, Armc7, Arpc1b, Arpc2, Arpc4, Arrb2, Arrdc5, Asb10, Asb2, Asgr2, Atf3, Atp13a3, Atp8b4, B4galt1, Bach1, Bank1, Batf, Batf3, Bcl3, Bco2, Bhlhe41, Bid,
Bin2, Blnk, Bmf, Bmp2k, Bmyc, Bnc2, Brap, Btg1, Btg2, Btk, C1qa, C1qb, C1qc, C1rl, C3, C3ar1, C5ar1, C5ar2, Calhm6, Camk1, Camp, Cap1, Capn3, Capns1, Capns2,
Capza2, Capzb, Card11, Card9, Cars2, Casp1, Casp4, Cass4, Cbl, Ccdc86, Ccdc88b, Ccl2, Ccl22, Ccl24, Ccl3, Ccl4, Ccl5, Ccl7, Ccr1, Ccr2, Ccr3, Ccr6, Ccr7, Ccrl2, Cd101,
Cd14, Cd163, Cd164, Cd180, Cd226, Cd276, Cd28, Cd300a, Cd300c, Cd300e, Cd300lb, Cd300ld4, Cd300lf, Cd36, Cd37, Cd4, Cd48, Cd5, Cd52, Cd53, Cd68, Cd69, Cd72, Cd74, Cd79a,
Cd79b, Cd80, Cd83, Cd84, Cd86, Cdcp1, Cdh23, Cdt1, Cebpa, Cebpb, Cfap45, Cfap74, Cflar, Cgas, Ch25h, Chd2, Chst14, Chsy1, Cilp2, Cited2, Clec12a, Clec4d, Clec5a, Clec7a, Clint1,
Cln5, Cln8, Clta, Cmklr1, Cmtm3, Cmtm6, Cmtm7, Cndp2, Cnpy3, Col27a1, Comp, Comtd1, Coro1a, Cotl1, Cpn1, Cpvl, Creb3, Creg1, Cryba4, Crybb1, Csf1r, Csf2rb2, Csf3r, Csk, Cst7,
Ctsb, Ctsc, Ctsd, Ctse, Ctss, Ctsz, Cttnbp2nl, Cx3cr1, Cxcl10, Cxcl16, Cxcl3, Cxcr2, Cxcr3, Cxcr5, Cyb561a3, Cyb561d1, Cyba, Cybb, Cybc1, Cyfip1, Cyp19a1, Cyp2r1, Cysltr1, Cyth4, Cytip,
Daglb, Dapp1, Dcstamp, Ddx21, Ddx39a, Ddx5, Dennd1c, Depdc7, Dgkd, Dhrs3, Dhrs9, Dnajb13, Dock11, Dock2, Dock8, Dok1, Dok2, Dok3, Dqx1, Dse, Duoxa1, Dusp2, Dusp6, E2f2, E2f3,
Ebi3, Edem1, Edem2, Efhd2, Egr1, Egr2, Egr3, Ehbp1l1, Ehd4, Elf1, Elf4, Elmo1, Emp3, Engase, Eno3, Entpd1, Epsti1, Ermap, Erp29, Etf1, Etv3, Evi2, Evl, F13a1, F9,
Fam110a, Fam167b, Fam72a, Fblim1, Fbp1, Fbrs, Fcer1g, Fcgr2b, Fcmr, Fcrl1, Fermt3, Fes, Fez2, Fgd2, Fgd3, Fgl2, Fgr, Fhod1, Fkbp5, Fmnl1, Fmnl3, Fndc7, Fnip2, Folr2, Foxp4,
Fpr-rs7, Fpr1, Fpr3, Frmd4a, Frrs1, Fut4, Gal3st4, Galnt12, Gapt, Gas6, Gbgt1, Gcnt1, Gcnt7, Gdf15, Gga3, Git2, Glipr1, Gmeb1, Gmfg, Gmip, Gna13, Gna15, Gng10, Gngt2, Gnpda1,
Gns, Golm1, Gp9, Gpr132, Gpr157, Gpr160, Gpr183, Gpr34, Gpr65, Gpr84, Gpsm3, Gpx1, Gramd1a, Grb2, Grn, Gsdmd, Gsg1, Gtf2ird2, Guca1a, Haao, Havcr2, Hcar2, Hck, Hcls1, Hcst,
Herpud1, Hexa, Hexb, Hfe, Hif1a, Hivep3, Hk2, Hk3, Hlx, Hmga1, Hmgxb3, Hmox1, Hpgd, Hpgds, Hpn, Hps3, Hpse, Hs6st1, Hspa1a, Hspa1b, Hspb3, Hvcn1, Icos, Ier3, Ier5,
Ifi30, Ifitm10, Ifnb1, Ifne, Ifngr1, Ifngr2, Ighm, Igkc, Igsf6, Ikzf1, Il10, Il10ra, Il12b, Il13ra1, Il16, Il17ra, Il1a, Il1b, Il1r2, Il1rl2, Il1rn, Il21r, Il27, Il4i1, Il7r,
Ildr1, Inpp5d, Irak2, Irak3, Irak4, Irf2bp2, Irf4, Irf5, Irf8, Itgae, Itgal, Itgam, Itgax, Itgb2l, Itgb3, Itgb5, Itm2b, Itpr2, Itpripl1, Ivns1abp, Jak1, Jdp2, Jmjd1c, Kcna7, Kcnd1,
Kcnk6, Kcnn4, Kctd12, Kdm6b, Khk, Klhl6, Klk8, Klrd1, Kng2, Kynu, Lag3, Lair1, Laptm5, Lat2, Lbx1, Lbx2, Lcp1, Lcp2, Lefty1, Lefty2, Lgals9, Lgmn, Lhfpl2, Limd2, Limk1,
Liph, Lipm, Lpar5, Lpcat2, Lpin2, Lpxn, Lrba, Lrmda, Lrrc25, Lrrc3, Lrrc75a, Lrrk1, Lsp1, Lst1, Ltb, Ltc4s, Ly86, Ly9, Ly96, Lyl1, Lyn, Lyve1, M1ap, M6pr, Macroh2a1,
Maf, Mafb, Mafk, Man2b1, Map2k3, Map3k14, Map3k8, Mapkapk2, Marcks, Matk, Mbnl1, Mcemp1, Mcl1, Med11, Med12l, Med13l, Mef2a, Mef2c, Mfng, Mfsd1, Mfsd11, Mfsd12, Mgat1, Mgat4a, Mgl2,
Mideas, Milr1, Mir222, Mir23a, Mir27a, Mknk1, Mlph, Mlxipl, Mmp12, Mmp9, Mob1a, Mob3a, Mob3c, Morc1, Mpp1, Mrc1, Mroh1, Mrtfa, Ms4a14, Ms4a4a, Ms4a7, Msh5, Msr1, Mthfd2, Mtr,
Myadml2, Mybpc3, Myd88, Myl2, Mylip, Mymk, Myo15b, Myo18b, Myo1f, Myo1g, Myo7a, Nab2, Nabp1, Naglu, Nagpa, Nav3, Ncf1, Ncf2, Ncf4, Nckap1l, Ncoa3, Ndst2, Neat1, Neurl3, Nfam1,
Nfatc1, Nfatc2, Nfkb1, Nfkbid, Nfkbie, Nfkbiz, Ninj1, Nkx3-1, Nlrc4, Nlrp3, Nod2, Npc2, Npl, Nr0b2, Nrbf2, Nrm, Nrros, Ntpcr, Nuak1, Nuak2, Numb, Ocstamp, Ogfrl1, Olfml3, Olr1,
Orai2, Osbpl11, Osm, Otud1, Otulinl, P2rx1, P2rx4, P2ry12, P2ry13, P2ry6, P4ha1, Pabpc1, Pacsin2, Pag1, Pald1, Parvg, Pctp, Pdcd1, Pde3b, Pdgfb, Pdk1, Pf4, Pfn1, Pfpl, Picalm,
Pik3ap1, Pik3cd, Pik3cg, Pik3r1, Pik3r5, Pilrb2, Pla2g15, Pla2g2d, Pla2g4d, Plac8, Plagl2, Plau, Plaur, Plbd1, Plcb2, Plcg2, Plcl2, Pld4, Plek, Plekho1, Plekho2, Plin2, Plxdc2, Plxnb2, Pnp,
Pon3, Pou2f2, Pparg, Ppcdc, Ppp1r18, Ppp1r3b, Ppp4c, Pptc7, Prdm1, Prg2, Prkab1, Prkcd, Prr13, Prrg4, Psd4, Psmb8, Ptafr, Ptger1, Ptger4, Ptgs1, Ptpn1, Ptpn18, Ptpn6, Ptpn7, Ptprc,
Ptpre, Ptprj, Pycard, Qprt, Qrfp, Rab20, Rab27a, Rab32, Rab3il1, Rab43, Rab8a, Rabgef1, Rac2, Rap2b, Rapsn, Rasa4, Rasal3, Rasgef1b, Rassf5, Rbm38, Rbm47, Rbpj, Rcbtb2, Rcc2, Rcor1,
Reep4, Rel, Renbp, Retnla, Rgs1, Rgs10, Rgs18, Rgs19, Rgs2, Rhbdf2, Rhob, Rhoh, Rilpl2, Rin2, Rin3, Rinl, Ripk2, Ripk3, Rnase10, Rnase4, Rnase6, Rnf114, Rnf135, Rnf145, Rnf149,
Rnf19b, Rps2, Rps6ka1, Rps6ka4, Rptor, Rrad, Rreb1, Rtn4rl1, Runx1, Runx3, S100a8, S100a9, Sack1g, Sall1, Samsn1, Sash3, Sat1, Scamp2, Scarf2, Scimp, Scin, Scpep1, Selplg, Serinc3, Serpine1,
Serpinf1, Serpinf2, Sfmbt1, Sft2d2, Sgk1, Sh2b2, Sh2b3, Sh3bp2, Sh3tc1, Siglecl2, Sipa1, Sipa1l2, Skap2, Ski, Skil, Sla, Slamf1, Slamf6, Slamf8, Slamf9, Slc11a1, Slc11a2, Slc12a6, Slc15a3, Slc15a4,
Slc16a3, Slc16a6, Slc17a9, Slc18a1, Slc24a1, Slc25a37, Slc25a45, Slc29a3, Slc2a5, Slc2a9, Slc37a2, Slc38a10, Slc38a12, Slc39a4, Slc5a10, Slc7a7, Slc7a8, Slc9a9, Slco2b1, Smad3, Smap2, Smpdl3b, Smurf1, Snx20, Snx29,
Snx5, Socs6, Sp110, Spata13, Spata46, Sphk1, Spi1, Spib, Spint1, Spn, Spns3, Spp1, Sqor, Ssh2, St14, St6galnac4, Stab1, Stambpl1, Stat6, Sting1, Stk10, Stk4, Stk40, Stx11, Stxbp2,
Sucnr1, Sun2, Susd1, Susd3, Syk, Sytl3, Tab2, Tagap, Tal1, Tasl, Tbx19, Tbxas1, Tcirg1, Tcof1, Tec, Tent5a, Tent5b, Tent5c, Tep1, Tfe3, Tfec, Tgfb1, Tgfbi, Tgfbr1, Tgif1,
Themis2, Thumpd3, Ticam2, Tifab, Timd4, Tlcd2, Tln1, Tln2, Tlnrd1, Tlr1, Tlr2, Tlr4, Tlr5, Tlr6, Tlr7, Tlr8, Tlr9, Tm6sf1, Tmc8, Tmem106a, Tmem119, Tmem156, Tmem273, Tmem52, Tmem52b,
Tmem71, Tmem86a, Tnf, Tnfaip2, Tnfaip3, Tnfaip8l2, Tnfrsf11a, Tnfrsf13b, Tnfrsf13c, Tnfrsf14, Tnfrsf17, Tnfrsf1a, Tnfrsf1b, Tnfsf14, Tnfsf15, Tnfsf18, Tnfsf8, Tnni2, Tns4, Tor1aip1, Tor4a, Tpm3, Traf3ip3, Trappc14, Trappc6a,
Trem1, Trem2, Treml1, Treml2, Treml4, Trib1, Trim14, Trim38, Trpm2, Trpm4, Trpv2, Tspan32, Ttf2, Tuba1c, Tubb1, Tubb6, Tubgcp5, Tulp2, Tut7, Txnip, Tyrobp, Uba7, Ubac2, Ubash3b, Ube2f,
Ubtd1, Ucp2, Unc13d, Unc93b1, Upk1b, Usp35, Vamp8, Vasp, Vav1, Vdr, Vmo1, Vps18, Vrk2, Vsig4, Was, Wasf2, Wdfy4, Wdr81, Xcr1, Xirp1, Ykt6, Ythdf2, Zbtb1, Zc3h12a, Zc3h12d,
Zfhx3, Zfp36, Zfp36l1, Zmynd15, Znrf2
